Gene set: CPC009 PC3 6H-BRD-K96704648-10.0
Species: Homo sapiens
Database: Enrichr library LINCS L1000 Chem Pert
Set type: genes differentially expressed after treatment with a drug or compound
Resource: https://clue.io/

Up-regulated or higher (6):
- APEH (acylaminoacyl-peptide hydrolase)
- APOE (apolipoprotein E)
- ATP5PF (ATP synthase peripheral stalk subunit F6)
- AURKA (aurora kinase A)
- IGHM (immunoglobulin heavy constant mu)
- MCM3 (minichromosome maintenance complex component 3)

Down-regulated or lower (4):
- NUS1P3 (NUS1 pseudogene 3)
- RECK (reversion inducing cysteine rich protein with kazal motifs)
- MAPKAPK2 (MAPK activated protein kinase 2)
- TMCO1 (transmembrane and coiled-coil domains 1)
